Organism: Homo sapiens
Source: Harmonizome dataset DeepCoverMOA Drug Mechanisms of Action
Set type: drug perturbation
Association: gene-small molecule associations by differential expression of gene following small molecule perturbation
Measurement: protein expression by mass spectrometry

High expression (100):
- NR1D2 (nuclear receptor subfamily 1 group D member 2)
- BACH2 (BACH transcriptional regulator 2)
- RNASEH1 (ribonuclease H1)
- TSPAN3 (tetraspanin 3)
- ZNF518B (zinc finger protein 518B)
- RHBDD2 (rhomboid domain containing 2)
- AOC1 (amine oxidase copper containing 1)
- MAP1A (microtubule associated protein 1A)
- TOMM40L (translocase of outer mitochondrial membrane 40 like)
- RPL31 (ribosomal protein L31)
- FRMPD1 (FERM and PDZ domain containing 1)
- DES (desmin)
- MISO1 (mitochondrial inner membrane subdomain organizer 1)
- CHST12 (carbohydrate sulfotransferase 12)
- MOCS1 (molybdenum cofactor synthesis 1)
- ITGA1 (integrin subunit alpha 1)
- CA8 (carbonic anhydrase 8 (inactive))
- RTN2 (reticulon 2)
- CKM (creatine kinase, M-type)
- MED30 (mediator complex subunit 30)
- VIM (vimentin)
- ABCC5 (ATP binding cassette subfamily C member 5)
- RASSF5 (Ras association domain family member 5)
- ATG2B (autophagy related 2B)
- GPN2 (GPN-loop GTPase 2)
- KMT2B (lysine methyltransferase 2B)
- TTC27 (tetratricopeptide repeat domain 27)
- DCAF12 (DDB1 and CUL4 associated factor 12)
- COMMD5 (COMM domain containing 5)
- NUCB2 (nucleobindin 2)
- MCTP2 (multiple C2 and transmembrane domain containing 2)
- AUNIP (aurora kinase A and ninein interacting protein)
- ARG2 (arginase 2)
- SYNE3 (spectrin repeat containing nuclear envelope family member 3)
- TGFBR3 (transforming growth factor beta receptor 3)
- RAB11FIP4 (RAB11 family interacting protein 4)
- RFX2 (regulatory factor X2)
- PLA2G6 (phospholipase A2 group VI)
- ARNT2 (aryl hydrocarbon receptor nuclear translocator 2)
- OGFOD2 (2-oxoglutarate and iron dependent oxygenase domain containing 2)
- TOX2 (TOX high mobility group box family member 2)
- ITGB8 (integrin subunit beta 8)
- MPND (MPN domain containing)
- MPV17L2 (MPV17 mitochondrial inner membrane protein like 2)
- MMACHC (metabolism of cobalamin associated C)
- DCLRE1B (DNA cross-link repair 1B)
- AZGP1 (alpha-2-glycoprotein 1, zinc-binding)
- ATXN1L (ataxin 1 like)
- DHTKD1 (dehydrogenase E1 and transketolase domain containing 1)
- MTSS1 (MTSS I-BAR domain containing 1)
- TRIM11 (tripartite motif containing 11)
- CD82 (CD82 molecule)
- TTYH3 (tweety family member 3)
- PLXND1 (plexin D1)
- TMEM14C (transmembrane protein 14C)
- BCKDHB (branched chain keto acid dehydrogenase E1 subunit beta)
- SEC14L1 (SEC14 like lipid binding 1)
- ZNF805 (zinc finger protein 805)
- CCDC32 (coiled-coil domain containing 32)
- EPOP (elongin BC and polycomb repressive complex 2 associated protein)
- SEMA3A (semaphorin 3A)
- PDGFC (platelet derived growth factor C)
- FGFR1OP2 (FGFR1 oncogene partner 2)
- F8A1 (coagulation factor VIII associated 1)
- PALB2 (partner and localizer of BRCA2)
- IGFBP3 (insulin like growth factor binding protein 3)
- TXNDC16 (thioredoxin domain containing 16)
- TNK2 (tyrosine kinase non receptor 2)
- TAPT1 (transmembrane anterior posterior transformation 1)
- CDC25B (cell division cycle 25B)
- CBLC (Cbl proto-oncogene C)
- MSLN (mesothelin)
- LAD1 (ladinin 1)
- DCAF5 (DDB1 and CUL4 associated factor 5)
- MBP (myelin basic protein)
- IMMP2L (inner mitochondrial membrane peptidase subunit 2)
- NFIA (nuclear factor I A)
- PLPP6 (phospholipid phosphatase 6)
- NKAPD1 (NKAP domain containing 1)
- SAMD4A (sterile alpha motif domain containing 4A)
- PTPRU (protein tyrosine phosphatase receptor type U)
- TMEM9B (TMEM9 domain family member B)
- YIF1A (Yip1 interacting factor homolog A, membrane trafficking protein)
- HROB (homologous recombination factor with OB-fold)
- ALG13 (ALG13 UDP-N-acetylglucosaminyltransferase subunit)
- AGTRAP (angiotensin II receptor associated protein)
- HAS3 (hyaluronan synthase 3)
- L1CAM (L1 cell adhesion molecule)
- PI4K2B (phosphatidylinositol 4-kinase type 2 beta)
- ADAM21 (ADAM metallopeptidase domain 21)
- NFKBIL1 (NFKB inhibitor like 1)
- NLGN2 (neuroligin 2)
- COBL (cordon-bleu WH2 repeat protein)
- ADAMTS7 (ADAM metallopeptidase with thrombospondin type 1 motif 7)
- CYP4F22 (cytochrome P450 family 4 subfamily F member 22)
- CCNE1 (cyclin E1)
- FAM110A (family with sequence similarity 110 member A)
- GLMP (glycosylated lysosomal membrane protein)
- PIK3CD (phosphatidylinositol-4,5-bisphosphate 3-kinase catalytic subunit delta)
- KLHL20 (kelch like family member 20)

Low expression (100):
- ALG10B (ALG10 alpha-1,2-glucosyltransferase B)
- CADPS (calcium dependent secretion activator)
- TNFRSF21 (TNF receptor superfamily member 21)
- RIN3 (Ras and Rab interactor 3)
- HNF4A (hepatocyte nuclear factor 4 alpha)
- KIZ (kizuna centrosomal protein)
- RETREG2 (reticulophagy regulator family member 2)
- LSM5 (LSM5 homolog, U6 small nuclear RNA and mRNA degradation associated)
- CRY2 (cryptochrome circadian regulator 2)
- MKRN3 (makorin ring finger protein 3)
- SH3BGRL2 (SH3 domain binding glutamate rich protein like 2)
- GRK3 (G protein-coupled receptor kinase 3)
- SLC25A37 (solute carrier family 25 member 37)
- ASAH1 (N-acylsphingosine amidohydrolase 1)
- PMF1 (polyamine modulated factor 1)
- ATE1 (arginyltransferase 1)
- RNF115 (ring finger protein 115)
- CGRRF1 (cell growth regulator with ring finger domain 1)
- ZBTB38 (zinc finger and BTB domain containing 38)
- TRMT2B (tRNA methyltransferase 2B)
- STK36 (serine/threonine kinase 36)
- ZNF711 (ZFX family zinc finger ZNF711)
- MFSD8 (major facilitator superfamily domain containing 8)
- MOB3A (MOB kinase activator 3A)
- SLC19A2 (solute carrier family 19 member 2)
- POP5 (POP5 ribonuclease P/MRP subunit)
- GFOD2 (Gfo/Idh/MocA-like oxidoreductase domain containing 2)
- USP53 (ubiquitin specific peptidase 53)
- MAGEA6 (MAGE family member A6)
- UBQLN1 (ubiquilin 1)
- RAB19 (RAB19, member RAS oncogene family)
- SEC22A (SEC22 homolog A, vesicle trafficking protein)
- ATG101 (autophagy related 101)
- DOHH (deoxyhypusine hydroxylase)
- ADGRL1 (adhesion G protein-coupled receptor L1)
- FBXO34 (F-box protein 34)
- ACVR1B (activin A receptor type 1B)
- NR1H2 (nuclear receptor subfamily 1 group H member 2)
- SERINC1 (serine incorporator 1)
- GNB2 (G protein subunit beta 2)
- PPP2R5C (protein phosphatase 2 regulatory subunit B'gamma)
- CTDSP1 (CTD small phosphatase 1)
- GTF2H2 (general transcription factor IIH subunit 2)
- PCMTD1 (protein-L-isoaspartate (D-aspartate) O-methyltransferase domain containing 1)
- BBS1 (Bardet-Biedl syndrome 1)
- ANKRD10 (ankyrin repeat domain 10)
- MT-ND5 (mitochondrially encoded NADH dehydrogenase 5)
- ATXN7L3B (ataxin 7 like 3B)
- AREG (amphiregulin)
- SH3YL1 (SH3 and SYLF domain containing 1)
- CREBZF (CREB/ATF bZIP transcription factor)
- MITD1 (microtubule interacting and trafficking domain containing 1)
- ZNF28 (zinc finger protein 28)
- KCTD5 (potassium channel tetramerization domain containing 5)
- ABHD3 (abhydrolase domain containing 3, phospholipase)
- RBM23 (RNA binding motif protein 23)
- ZDHHC18 (zDHHC palmitoyltransferase 18)
- DTWD2 (DTW motif tRNA-uridine aminocarboxypropyltransferase 2)
- GNB5 (G protein subunit beta 5)
- GTF2A2 (general transcription factor IIA subunit 2)
- POLR1F (RNA polymerase I subunit F)
- SNRPD1 (small nuclear ribonucleoprotein D1 polypeptide)
- HSPG2 (heparan sulfate proteoglycan 2)
- B4GALT2 (beta-1,4-galactosyltransferase 2)
- SLC25A36 (solute carrier family 25 member 36)
- TNFRSF10B (TNF receptor superfamily member 10b)
- TULP3 (TUB like protein 3)
- GPR179 (G protein-coupled receptor 179)
- TCF19 (transcription factor 19)
- SINHCAF (SIN3-HDAC complex associated factor)
- ZNF721 (zinc finger protein 721)
- AFG1L (AFG1 like ATPase)
- VPS54 (VPS54 subunit of GARP complex)
- ANKRD20A4P (ankyrin repeat domain 20 family member A4, pseudogene)
- FAM120C (family with sequence similarity 120 member C)
- RP9 (RP9 pre-mRNA splicing factor)
- ZNF587 (zinc finger protein 587)
- RPL36A (ribosomal protein L36a)
- ZNF696 (zinc finger protein 696)
- EIF1AY (eukaryotic translation initiation factor 1A Y-linked)
- C18orf32 (chromosome 18 open reading frame 32)
- ZRSR2 (zinc finger CCCH-type, RNA binding motif and serine/arginine rich 2)
- HMGB2 (high mobility group box 2)
- TAPBP (TAP binding protein)
- SREBF1 (sterol regulatory element binding transcription factor 1)
- FAM241A (family with sequence similarity 241 member A)
- ARHGEF39 (Rho guanine nucleotide exchange factor 39)
- MRPL51 (mitochondrial ribosomal protein L51)
- C2orf42 (chromosome 2 open reading frame 42)
- HAUS7 (HAUS augmin like complex subunit 7)
- NR1D1 (nuclear receptor subfamily 1 group D member 1)
- ZIC5 (Zic family zinc finger 5)
- GLT8D1 (glycosyltransferase 8 domain containing 1)
- C9orf40 (chromosome 9 open reading frame 40)
- PEX5 (peroxisomal biogenesis factor 5)
- ABCC3 (ATP binding cassette subfamily C member 3)
- ADAT2 (adenosine deaminase tRNA specific 2)
- SLC38A7 (solute carrier family 38 member 7)
- TRAM2 (translocation associated membrane protein 2)
- PIM1 (Pim-1 proto-oncogene, serine/threonine kinase)

Gene set: Lasmiditan
Link: https://pubchem.ncbi.nlm.nih.gov/compound/11610526
